# Mek Pi3K Combination Tgfα-Induced GSE52854 3

Organism: Mus musculus
Source: Enrichr library RNAseq Automatic GEO Signatures Mouse
Set type: genes differentially expressed between conditions of a GEO RNA-seq study

Up-regulated or higher (250):
H2-Eb1, Ola1, Sardh, Cdc45, Col15a1, Cftr, Med12l, Crispld1, Gpt2, Jchain, Brinp1, Slc7a5, Vwa1, Itgb8, Tpi1, Atpsckmt, Chsy1, GM20390, Ptges, Jpt2, Chek2, Fkbp5, Bhlhe22, Tnc, Sting1,
Slc25a13, Dtymk, Psrc1, Slfn9, Whrn, Zfp771, Nudcd2, Tomm6, Atp8b1, Maged1, Btnl2, Apoc1, Morc4, Samd1, Fignl1, Asgr2, Serpine2, Mmp10, Syt12, Mrpl15, Khdc4, mt-Nd3, Idh2, Gapdh, Shf,
Smad3, Ror2, Khdrbs3, Ppp1r14b, Rnf149, Eno1, Rpl12, Ccr5, Cdk1, Nfkbiz, C3ar1, Lin7a, Atp5mc1, Prdm5, Cygb, Hadh, Gnptab, Fkbp3, Pus7, Ppa1, Cox7c-ps1, Atad2, H2-DMb1, Tsr1, Nop58,
Gk, Itm2a, Brca1, Ankrd34b, Ak4, Tial1, Ybx3, Comt, Chrna7, Timp1, Srsf9, Pkdcc, Gbx2, Memo1, Ckap4, Chek1, H2-DMa, Ube2c, Trim9, Inhbb, Mdfi, Atp5mc3, Asphd2, Gm10240, Spp1,
Gm13370, Slc16a6, Rab34, Ints2, Mypop, Gatm, Lmnb2, Isyna1, Stk39, Mal, Gm9531, Tyms, Sh3bgrl2, Hnrnpa0, Pgam1, Oxct1, Bnip3, Pcbd1, Gm13461, Tiam1, Suv39h2, Cbfb, Rps2, Ptgs1, Ppid,
Hnrnpab, Bcl3, Arxes1, Ctsh, Gm13394, Sertad4, Uqcrfs1, Cdkn2a, Dctpp1, Mtap, Cdk4, Cyp7b1, L3hypdh, Rpl9-ps6, Ptgr3, Rps26, Tmem132d, Apod, C1qa, Crebzf, Depdc1a, Sparcl1, Krt76, Dtl, Sfxn1,
Ctnnal1, Junb, Gm4366, Mdk, Sox9, Col8a1, Etv4, Mif, Amn, Rabggtb, Hells, Gm10382, Csmd1, Mims1, Tc2n, Rap1gap, Cela1, Rai14, Gnl3, Eif5a, Txndc11, Bmp1, Ankrd37, Atp5f1e, Sp5,
Egr1, Hcar2, Uchl3, Ssbp4, Cebpa, Ccne2, Ptn, Pabpc4, Ndufs3, Pfkl, Fndc4, Rpl10a, Nme4, Ndufb5, Nab2, Ccnl2, Mrpl12, Grem1, Pnoc, Cyc1, Lum, Mafb, Ranbp1, Plek2, Tgfbi,
Homer2, C1qb, Ank, Cilp2, Ldha, C1qbp, Pycr3, Ccdc80, Slc38a2, Cdc6, Slc12a2, H2-Ab1, Itga10, Gjb3, Ak2, Mlec, Arg2, Cks1b, Insyn1, Lrfn4, Apex1, Ppan, Phlda1, Lrrc55, Naa50,
Marcksl1, Amd1, Enpp1, Smyd2, L2hgdh, Klhdc2, Ppic, Socs3, Dzip3, Pbk, Plat, Psat1, Rpl9-ps7, Tgfbr1, Cox5a, Cox11, Eno1b, Tfdp1, Srm, Vcan, Fzd1, Uhrf1, Ctsc, Mpzl2, Rrm2

Down-regulated or lower (250):
Pcolce2, Trim16, Wscd1, Acvrl1, Kcnj5, Wasf3, Cyp4a12b, Gria1, Ushbp1, Slc22a14, Otx1, Pmp22, Itga8, Asb1, Rprml, Prf1, Pphln1, Glp1r, Slco3a1, Phactr1, Pakap, Faim2, Pltp, Itk, Gm11346,
Fam107b, Wif1, Arid3b, Adgre5, Ecscr, Chrm2, Pdpn, Ccdc85a, Itgb7, Niban1, Gkn3, Emp2, Tspan18, Gng2, Calcr, Hpcal4, Itgal, Ppp1r16b, Mfsd2a, Krt19, St6galnac3, Scnn1g, Msln, Col4a5, Lck,
Tg, Tnni3, Cd247, Gm28437, Kit, Prickle2, Sack1e, Gm4617, Tnfsf10, Scrg1, Arap3, Smarca2, Bmpr2, Slc13a4, Aff3, Rasgrf2, Dgka, Unc79, Adcy8, Pcbp3, Slc39a8, Pcdhac1, Cemip2, Gm15387, Scube2,
Ncald, Art4, Tor3a, Sptbn1, Efemp1, Sptan1, Lgr6, Stx11, Ptprb, Ppm1f, Tek, Igf1r, Egfl7, Pcdhac2, Rxfp1, Cd93, Ace2, Il2rb, Ehd4, Ptgfr, Cd27, Slc52a3, Sema3c, Ccr7, Aplnr,
Pecam1, Fcgbp, Adgrf5, Cped1, S1pr3, Gpc3, Gnao1, Septin1, Sidt1, Fbln5, Pllp, Grap2, Wdr72, Slc5a12, Lmntd1, Tnnt2, Agpat4, Erg, Atp6-ps, Kitl, Afap1l1, Gap43, Frmpd1, Prelp, Lypd2,
Nhlrc2, Epn2, Atp6v1b1, She, Tcf7, Gprc6a, Vsnl1, Cdh5, Plekha2, Spta1, Slc38a5, Cyyr1, Reck, Trac, H2-T24, Limch1, Gucy1a1, Clic5, Reps2, Specc1l, Dpysl2, Bmp3, Ryr2, Ackr4, Tspan7,
Tox3, Stard8, Mfsd6, Sema3e, Bmp6, Adrb1, Ccn5, Sema6a, Muc5b, Abcb1a, Arl2bp, Lrrc8b, Hyal1, Tie1, Cavin2, Ca4, Zfp366, Rnf144a, Cav1, Prmt2, Vegfd, Pde3a, C130074G19Rik, Popdc2, Myo1b,
Poc1a, Mid2, Atp6v0e2, Mapt, Gna14, Snn, Cyth3, Trbc2, Clec9a, Clec14a, Nsg2, Lrrc26, Lrch1, Palmd, Clec3b, Map4k2, Fam219a, Elmo1, Myct1, Tent5c, Prkce, Gucy1b1, Nptx1, Cfap43, Tns3,
RP23-145I16.3, Atp2a3, Sh3bp5, Tmod2, Calcrl, Spon1, Hpgd, Myl4, Plpp3, Rnd1, Septin4, Pde5a, Zfp697, Angpt4, Tmem44, Clec1a, Cckar, Phactr2, Rasgrp3, Tmcc3, Tspan13, Add3, Amph, Edc3, Actc1,
Cd28, Dusp3, Cyfip2, Antxr2, Chrdl1, Raver2, Epas1, Kdr, Ablim3, Gimap1, Prdm8, Cdc42bpg, Myo10, Scarf1, Ankrd44, Dach1, Scrn1, Gstm1, Pid1, Skap1, Mcc, Scnn1b, Phf24, Edil3, Nxpe3

Study: GSE52854
